CPC012 MCF7 24H-BRD-K05114711-10.0
Homo sapiens, Enrichr library LINCS L1000 Chem Pert

Set type: genes differentially expressed after treatment with a drug or compound
Resource: https://clue.io/

Up-regulated or higher (47):
- ABCA5 (ATP binding cassette subfamily A member 5)
- ACO2 (aconitase 2)
- ADH5 (alcohol dehydrogenase 5 (class III), chi polypeptide)
- AKR1C3 (aldo-keto reductase family 1 member C3)
- AMACR (alpha-methylacyl-CoA racemase)
- ARID5B (AT-rich interaction domain 5B)
- ASRGL1 (asparaginase and isoaspartyl peptidase 1)
- ATP2B1 (ATPase plasma membrane Ca2+ transporting 1)
- ATXN1 (ataxin 1)
- BHLHE40 (basic helix-loop-helix family member e40)
- CACNG5 (calcium voltage-gated channel auxiliary subunit gamma 5)
- CALM1 (calmodulin 1)
- CAPN10 (calpain 10)
- CASQ1 (calsequestrin 1)
- DPT (dermatopontin)
- EDA2R (ectodysplasin A2 receptor)
- GLI2 (GLI family zinc finger 2)
- GRID2 (glutamate ionotropic receptor delta type subunit 2)
- HSPA13 (heat shock protein family A (Hsp70) member 13)
- HSPA1L (heat shock protein family A (Hsp70) member 1 like)
- KAT7 (lysine acetyltransferase 7)
- KCNK5 (potassium two pore domain channel subfamily K member 5)
- LAX1 (lymphocyte transmembrane adaptor 1)
- LMO4 (LIM domain only 4)
- NPEPL1 (aminopeptidase like 1)
- NQO2 (N-ribosyldihydronicotinamide:quinone dehydrogenase 2)
- PLP1 (proteolipid protein 1)
- PLXDC1 (plexin domain containing 1)
- PLXNA1 (plexin A1)
- PPP1R14B (protein phosphatase 1 regulatory inhibitor subunit 14B)
- PPP2R5D (protein phosphatase 2 regulatory subunit B'delta)
- PRX (periaxin)
- PRY (PTPN13 like Y-linked)
- REEP4 (receptor accessory protein 4)
- RGS5 (regulator of G protein signaling 5)
- RIMS2 (regulating synaptic membrane exocytosis 2)
- RPA1 (replication protein A1)
- RREB1 (ras responsive element binding protein 1)
- SERPINB13 (serpin family B member 13)
- SLC27A3 (solute carrier family 27 member 3)
- SLC29A1 (solute carrier family 29 member 1 (Augustine blood group))
- SMC1A (structural maintenance of chromosomes 1A)
- SOX11 (SRY-box transcription factor 11)
- SPAG7 (sperm associated antigen 7)
- SPINK2 (serine peptidase inhibitor Kazal type 2)
- SRC (SRC proto-oncogene, non-receptor tyrosine kinase)
- TM2D3 (TM2 domain containing 3)

Down-regulated or lower (34):
- CR2 (complement C3d receptor 2)
- BTD (biotinidase)
- FXYD3 (FXYD domain containing ion transport regulator 3)
- DBP (D-box binding PAR bZIP transcription factor)
- COPZ1 (coat protein complex I subunit zeta 1)
- HBB (hemoglobin subunit beta)
- CASP10 (caspase 10)
- SESN1 (sestrin 1)
- ARHGEF17 (Rho guanine nucleotide exchange factor 17)
- CHRNA5 (cholinergic receptor nicotinic alpha 5 subunit)
- CILP (cartilage intermediate layer protein)
- C6orf62 (chromosome 6 open reading frame 62)
- EPHB1 (EPH receptor B1)
- GATA4 (GATA binding protein 4)
- CCT5 (chaperonin containing TCP1 subunit 5)
- GUCY1A2 (guanylate cyclase 1 soluble subunit alpha 2)
- TIMM17B (translocase of inner mitochondrial membrane 17B)
- KNG1 (kininogen 1)
- ACAA2 (acetyl-CoA acyltransferase 2)
- CEP97 (centrosomal protein 97)
- NIBAN1 (niban apoptosis regulator 1)
- AMD1 (adenosylmethionine decarboxylase 1)
- CBS (cystathionine beta-synthase)
- ARL3 (ARF like GTPase 3)
- FUT2 (fucosyltransferase 2 (H blood group))
- ATP5MJ (ATP synthase membrane subunit j)
- EFCAB14 (EF-hand calcium binding domain 14)
- JMJD6 (jumonji domain containing 6, arginine demethylase and lysine hydroxylase)
- H2AC11 (H2A clustered histone 11)
- FCMR (Fc mu receptor)
- STAT5B (signal transducer and activator of transcription 5B)
- ATP6V1D (ATPase H+ transporting V1 subunit D)
- FLJ11292
- WIPF2 (WAS/WASL interacting protein family member 2)
